24hr allyl alcohol
Rattus norvegicus, Enrichr library TG GATES 2020

Set type: genes differentially expressed in rat or human cells and tissues after a compound
Resource: https://toxico.nibiohn.go.jp/english/

Genes (116):
Caprin2, Golt1a, Akr1b15, Pcp4l1, Ccnd1, Tbc1d31, Gpt, Inhba, Irs3, Rpia, Fmo1, Chd9, Rhpn2, Tyms, Cxcl13, Rgs16, Acaca, Tsku, Dnajb5, Gck, Wasl, LOC100909739, Tor3a, Il1rn, Twnk,
Slc34a2, Cdc50b, Eppk1, Klf3, Slc25a48, Rab30, Adss1, Mturn, Ehhadh, Lbp, Atosa, Fga, Cant1, Cpt1a, Onecut1, Usf2, Tnxb, Gramd4, Msl3l2, Rsrp1, Tom1l2, Klhl25, Il7, Gas6, Nipsnap2, Mt2,
Masp2, Atp1b1, Mgam, Gpam, Klf10, Sez6, Lzts3, Pkp2, Egr1, Gatad2a, Fbxl17l1, LOC100911030, Galnt1, Slc6a6, Adora2b, Slc13a4, Fmo4, Hebp2, Cpb1, Atad2, R3hdm2, Cyp7a1, Lpl, Prxl2b, Arhgap24,
Zeb2, Acsf2, Kank2, Ndc1, Duoxa1, Arid4a, Angptl4, Tcf7, Akap5, Gfap, Herc3, Sds, Gjb2, Stat3, Adarb1, Ptpn7, Gnat1, Junb, Otub2, Tspyl4, Cyp17a1, Ctdspl, Tent5b, Fgf21, Tbc1d9,
Ptpn3, Cxcl1, Irs2, Slc22a8, Wfdc21, Per2, Slco1a6, Uba7, Socs2, Plxnb1, LOC100912449, Ppp1r3b, Polg2, Luc7l3, Icoslg
